Organism: Homo sapiens
Source: Enrichr library LINCS L1000 Chem Pert
Set type: genes differentially expressed after treatment with a drug or compound
Resource: https://clue.io/

Up-regulated or higher (22):
- APLP2 (amyloid beta precursor like protein 2)
- CCL2 (C-C motif chemokine ligand 2)
- COX7A1 (cytochrome c oxidase subunit 7A1)
- GAS1 (growth arrest specific 1)
- H2BC12 (H2B clustered histone 12)
- H2BC12L (H2B clustered histone 12 like)
- HLA-DQA1 (major histocompatibility complex, class II, DQ alpha 1)
- IQGAP1 (IQ motif containing GTPase activating protein 1)
- MATN2 (matrilin 2)
- NCAM1 (neural cell adhesion molecule 1)
- NDUFAF3 (NADH:ubiquinone oxidoreductase complex assembly factor 3)
- NFKBIA (NFKB inhibitor alpha)
- PSD3 (pleckstrin and Sec7 domain containing 3)
- RTN2 (reticulon 2)
- SOX4 (SRY-box transcription factor 4)
- SPON1 (spondin 1)
- TGFBR3 (transforming growth factor beta receptor 3)
- TMSB15A (thymosin beta 15A)
- TRIM2 (tripartite motif containing 2)
- UBXN4 (UBX domain protein 4)
- WASL (WASP like actin nucleation promoting factor)
- YME1L1 (YME1 like 1 ATPase)

Down-regulated or lower (51):
- ANPEP (alanyl aminopeptidase, membrane)
- AQP3 (aquaporin 3 (Gill blood group))
- AREG (amphiregulin)
- AUTS2 (activator of transcription and developmental regulator AUTS2)
- C2CD5 (C2 calcium dependent domain containing 5)
- CA2 (carbonic anhydrase 2)
- CAMK2N1 (calcium/calmodulin dependent protein kinase II inhibitor 1)
- CD48 (CD48 molecule)
- CLEC2B (C-type lectin domain family 2 member B)
- CPA3 (carboxypeptidase A3)
- CRISP3 (cysteine rich secretory protein 3)
- CST7 (cystatin F)
- CXCL12 (C-X-C motif chemokine ligand 12)
- EVI2B (ecotropic viral integration site 2B)
- F3 (coagulation factor III, tissue factor)
- FBN1 (fibrillin 1)
- FBN2 (fibrillin 2)
- FCER1A (Fc epsilon receptor Ia)
- FCGR2B (Fc gamma receptor IIb)
- FLRT2 (fibronectin leucine rich transmembrane protein 2)
- GALNT3 (polypeptide N-acetylgalactosaminyltransferase 3)
- GALNT6 (polypeptide N-acetylgalactosaminyltransferase 6)
- HBB (hemoglobin subunit beta)
- HBD (hemoglobin subunit delta)
- HLA-DQA1 (major histocompatibility complex, class II, DQ alpha 1)
- HSPA6 (heat shock protein family A (Hsp70) member 6)
- HSPA8 (heat shock protein family A (Hsp70) member 8)
- ID1 (inhibitor of DNA binding 1)
- IGFBP4 (insulin like growth factor binding protein 4)
- INAVA (innate immunity activator)
- KIT (KIT proto-oncogene, receptor tyrosine kinase)
- KRT23 (keratin 23)
- LAP3 (leucine aminopeptidase 3)
- LRRC17 (leucine rich repeat containing 17)
- LY75 (lymphocyte antigen 75)
- MAN1A1 (mannosidase alpha class 1A member 1)
- NIBAN1 (niban apoptosis regulator 1)
- PHLDA1 (pleckstrin homology like domain family A member 1)
- PMAIP1 (phorbol-12-myristate-13-acetate-induced protein 1)
- PTPN22 (protein tyrosine phosphatase non-receptor type 22)
- S100A2 (S100 calcium binding protein A2)
- SDC1 (syndecan 1)
- SEL1L3 (SEL1L family member 3)
- SERPINB3 (serpin family B member 3)
- SERPINE2 (serpin family E member 2)
- SIRT3 (sirtuin 3)
- TACSTD2 (tumor associated calcium signal transducer 2)
- TCN1 (transcobalamin 1)
- THY1 (Thy-1 cell surface antigen)
- TIMM9 (translocase of inner mitochondrial membrane 9)
- ZNF512B (zinc finger protein 512B)

Set: LJP007 HA1E 24H-KW-2449-3.33
